# LMNA

Organism: Homo sapiens
Source: Harmonizome dataset CM4AI KOLF21J CRISPRi Gene Perturbation Atlas
Set type: gene perturbation
Association: gene-gene perturbation associations by differential expression of gene A following perturbation of gene B
Measurement: gene expression by RNA-seq

lamin A/C. The nuclear lamina consists of a two-dimensional matrix of proteins located next to the inner nuclear membrane. The lamin family of proteins make up the matrix and are highly conserved in evolution. During mitosis, the lamina matrix is reversibly disassembled as the lamin proteins are phosphorylated. Lamin proteins are thought to be involved in nuclear stability, chromatin structure and gene expression. Vertebrate lamins consist of two types, A and B. Alternative splicing results in multiple transcript variants. Mutations in this gene lead to several diseases: Emery-Dreifuss muscular dystrophy, familial partial lipodystrophy, limb girdle muscular dystrophy, dilated cardiomyopathy, Charcot-Marie-Tooth disease, and Hutchinson-Gilford progeria syndrome. [provided by RefSeq, Apr 2012] (NCBI Entrez Gene Database, 4000)

Increased expression (228):
NDRG1, SOX18, GRXCR2, CYP4A11, SKOR1, GJB1, LYVE1, GFAP, OLIG1, LRG1, UGT1A7, CD209, CABP4, CFHR5, HRH4, CD6, ZACN, FGF21, SLC6A2, CELF3, CD1A, ANKRD22, RSPO3, C19orf67, MYO1G,
GALR3, MYL2, CCDC83, AMELX, RHOJ, IRX1, MYOZ2, SERPINC1, NMS, PTGS1, OSGIN1, C12orf71, C11orf87, LCN15, KCNE1, CCDC38, PNOC, OR5V1, KRT72, ATOH7, IL33, NTRK1, NOTCH2NLB, IMPG1, UGT2B4,
UGT2B7, TBX10, FAM228A, HTR3C, DYNAP, DLK2, ZAR1L, ZNF441, TRPC7, TRAPPC3L, TEX54, LOC122526780, H3C13, IHO1, CCDC190, AJM1, DERPC, MISP3, HAO2, LRRC72, DDTL, IL4, DMBX1, HAPLN2, OR2A12,
COXFA4L2, TNFRSF1B, EDAR, MAGEB1, HHEX, AWAT1, RNF113B, RUNX3, PTH, PGA4, CSN2, CCR9, PIWIL1, MYOG, C1QL2, OAF, LYLDT1, ZNF99, MMP10, CNTF, TTC9B, DRD2, MUCL1, EVPLL, VWA7,
DNTT, THBD, MTUS2, RNF128, SLC22A24, CLEC4D, OR56A4, CLDN34, CST7, SMIM23, KLHL41, IL21R, RNASE11, CALHM3, TNP1, LRRK2, PABPN1L, CHRNA2, POU4F1, GBX1, CNGB1, TEX26, MB, VMO1, PDK4,
CCDC170, HLA-DQB2, GPR150, RGS8, TBX1, SLCO2B1, FGG, ITGB7, ARL13A, VWF, ADGRD1, F13B, CD27, DGCR6, GBA3, DUOXA1, DES, IFITM10, PRR15L, KMO, KRT16, SLFN12L, CIDEA, BPIFC, PLGLB1,
NUTM2A, DCAF8L2, ASAH2, GAL3ST2, HHIPL2, FUT3, KCNC2, TFAP2A, ALDH1L1, SLITRK6, TTC13, SERPINB4, PAPLN, CHD8, H3-3A, OOEP, APOO, SLC1A2, FAM163B, NOM1, MESP2, NPHP3, C2CD2L, PREB, PLD5,
CRB3, LTB, C11orf42, EFCAB12, NPPA, BMP8B, CORO6, FAM50A, SPACDR, HSPB6, KCNIP3, HERC1, UTRN, LAMTOR1, PIGN, FLOT2, DBNDD2, IL1RAP, DOCK9, TEKTIP1, ACTR10, ITGA8, GNA15, GALNT2, VPS37A,
BCL11B, TMEM160, NEURL4, SGPP1, RAB5C, APEH, TMEM120A, SYDE2, AP1S2, TCEANC2, C11orf24, EXOC5, VEGFA, SLX4IP, RBIS, EXOSC5, ARF4, KCTD21, MACF1, PHKA2, CYP51A1, SPDYE1, ARL6IP5, TANC2, IMMP2L,
INSIG1, SYT11, DDAH2

Decreased expression (85):
- NPIPA2 (nuclear pore complex interacting protein family member A2)
- PLEKHG7 (pleckstrin homology and RhoGEF domain containing G7)
- ENTPD3 (ectonucleoside triphosphate diphosphohydrolase 3)
- ZMYND12 (zinc finger MYND-type containing 12)
- ACP7 (acid phosphatase 7, tartrate resistant (putative))
- MUC6 (mucin 6, oligomeric mucus/gel-forming (gene/pseudogene))
- KIF12 (kinesin family member 12)
- ABHD1 (abhydrolase domain containing 1)
- PGBDF (plakoglobin binding and degradation factor)
- TMPRSS15 (transmembrane serine protease 15)
- TTLL2 (tubulin tyrosine ligase like 2)
- AHSG (alpha 2-HS glycoprotein)
- KIF19 (kinesin family member 19)
- CHTF8 (chromosome transmission fidelity factor 8)
- CYGB (cytoglobin)
- IZUMO4 (IZUMO family member 4)
- SLC2A2 (solute carrier family 2 member 2)
- DEFB131B (defensin beta 131B)
- TSPAN16 (tetraspanin 16)
- PLA2G2C (phospholipase A2 group IIC)
- GPRC6A (G protein-coupled receptor class C group 6 member A)
- CTSK (cathepsin K)
- C22orf31 (chromosome 22 open reading frame 31)
- FCER1G (Fc epsilon receptor Ig)
- FIMP1 (fertilization-influencing membrane protein 1)
- CTSO (cathepsin O)
- TEX12 (testis expressed 12)
- GRK7 (G protein-coupled receptor kinase 7)
- RASL11B (RAS like family 11 member B)
- STX19 (syntaxin 19)
- STAG3 (STAG3 cohesin complex component)
- CCDC171 (coiled-coil domain containing 171)
- FAM194C (family with sequence similarity 194 member C)
- CCDC180 (coiled-coil domain containing 180)
- ZNF281 (zinc finger protein 281)
- DNAJB9 (DnaJ heat shock protein family (Hsp40) member B9)
- CCAR1 (cell division cycle and apoptosis regulator 1)
- GABRQ (gamma-aminobutyric acid type A receptor subunit theta)
- POLR2C (RNA polymerase II subunit C)
- TXK (TXK tyrosine kinase)
- C17orf78 (chromosome 17 open reading frame 78)
- CCDC178 (coiled-coil domain containing 178)
- KLHL31 (kelch like family member 31)
- FBP2 (fructose-bisphosphatase 2)
- DYDC1 (DPY30 domain containing 1)
- RALGAPA2 (Ral GTPase activating protein catalytic subunit alpha 2)
- RAB8A (RAB8A, member RAS oncogene family)
- NSUN5 (NOP2/Sun RNA methyltransferase 5)
- CA9 (carbonic anhydrase 9)
- SLC30A10 (solute carrier family 30 member 10)
- PFN2 (profilin 2)
- PAG1 (phosphoprotein membrane anchor with glycosphingolipid microdomains 1)
- PROC (protein C, inactivator of coagulation factors Va and VIIIa)
- MARCHF7 (membrane associated ring-CH-type finger 7)
- COX6B2 (cytochrome c oxidase subunit 6B2)
- MIF4GD (MIF4G domain containing)
- MRRF (mitochondrial ribosome recycling factor)
- ELMO3 (engulfment and cell motility 3)
- ARID2 (AT-rich interaction domain 2)
- PDLIM7 (PDZ and LIM domain 7)
- FLRT2 (fibronectin leucine rich transmembrane protein 2)
- MSH3 (mutS homolog 3)
- HPSE (heparanase)
- BIN2 (bridging integrator 2)
- PRSS53 (serine protease 53)
- CCDC74B (coiled-coil domain containing 74B)
- CHERP (calcium homeostasis endoplasmic reticulum protein)
- MDC1 (mediator of DNA damage checkpoint 1)
- PBLD (phenazine biosynthesis like protein domain containing)
- ARL17A (ARF like GTPase 17A)
- RASGEF1A (RasGEF domain family member 1A)
- FOXRED2 (FAD dependent oxidoreductase domain containing 2)
- PPP2R3C (protein phosphatase 2 regulatory subunit B''gamma)
- BLTP2 (bridge-like lipid transfer protein family member 2)
- CDK2AP1 (cyclin dependent kinase 2 associated protein 1)
- BCAR3 (BCAR3 adaptor protein, NSP family member)
- EGF (epidermal growth factor)
- SPATA6L (spermatogenesis associated 6 like)
- UPF2 (UPF2 regulator of nonsense mediated mRNA decay)
- PIDD1 (p53-induced death domain protein 1)
- CUBN (cubilin)
- DDR1 (discoidin domain receptor tyrosine kinase 1)
- EPRS1 (glutamyl-prolyl-tRNA synthetase 1)
- ARFGAP2 (ARF GTPase activating protein 2)
- CDKN2AIP (CDKN2A interacting protein)
